Set: VP-20629
Species: Homo sapiens
Database: Enrichr library LINCS L1000 Chem Pert Consensus Sigs
Set type: genes differentially expressed after treatment with a drug or compound
Resource: https://maayanlab.cloud/sigcom-lincs/#/Download

Up-regulated or higher (249):
DCLK1, BMP4, C1RL, NOTCH2NLA, LDLR, PRKCH, AQP3, ABCC4, CXCL1, AKR7A3, RPS4Y1, GYPC, NEFM, KRT14, TFPI2, CSTA, MEIS1, C3, CLDND1, CITED2, AKR7A2, CADM1, S100A7, ADRA2A, NETO2,
PI3, SPP1, DSC1, IFRD1, UXS1, TGFBR2, MYLK, KRT6B, VCAM1, KCNK3, PLK2, LSM5, OSBPL8, HAND1, DLD, NVL, ZBTB16, IGFBP3, CD74, PDGFC, NDFIP1, FABP4, MMRN1, C1QA, SCEL,
WT1, PLN, SMAD1, CPOX, AHNAK2, IGLL1, AIDA, PKD2, PANK3, PDZK1IP1, IFI6, NPY, NAV2, CDC42EP3, PILRB, AKR1C1, ITGA6, SCD, PMM2, SYT1, LCN2, TNFSF10, SERPINB3, SCG2, SPON2,
PRKCA, LY6D, NPTX1, SLPI, YME1L1, HOXB2, ORC5, DHCR24, ATP6V0E2, BAD, PALMD, SGCE, MYH10, SPRR1A, ARHGAP29, GRB7, BEX3, RRAS2, COL4A5, CHST15, SERPINB2, LBH, SEMA3B, PEG10, PRUNE2,
NBL1, GNAI1, STMN2, RHOBTB1, CLCA2, LTBP3, MMD, HLA-DPA1, SLC47A1, ITGA2, SVIL, PRG2, MGP, RRM2, CAVIN1, DCBLD2, ADI1, CCNB2, MEIS2, PRKAR2B, LSM8, G6PD, P4HB, AKR1C2, TYMS,
MRPL12, CHGB, PMM1, ZNF160, CPA3, HLA-DRA, STK39, OGN, DEFB1, ADRB2, ZFPM2, SEMA3C, EHD2, GALNT14, KRT16, TNFAIP8, NDRG4, CX3CR1, XCL1, PDLIM2, ZEB1, DAXX, RACGAP1, RPL10, CLEC2B,
RNASE3, ALDH3A1, SPRR2B, PRNP, CXCL12, ABCB1, CXCL8, CXCL2, FRMD4B, ENO2, CD37, WASF1, ARID1A, RGCC, NMU, ATP2B4, PCP4, HLA-DRB1, LRRC8D, SIRT3, TLE4, CAVIN2, PRKDC, RELN, PLCL1,
MMP1, CDH6, KRT6A, MICALL1, AZU1, OSMR, LUM, SPINK5, TARP, PLD3, CCL20, ZNF512B, ARL6IP5, SPRR1B, SLC2A4RG, C7, ESYT1, CXCL3, THBS1, CRABP2, NUSAP1, CAV2, TMEM45A, RBP1, TBL1X,
KLK3, SRGN, DKK1, CYTL1, MFAP4, PLEKHA1, GALNT11, NR4A2, SNAP25, MAOB, FHL1, JCHAIN, IL6R, DAB2, AKAP12, MALL, GUCY1A1, NAV3, KRT1, TRIM16, NRP1, NDUFA5, ACSL1, FLI1, EML1,
MSLN, DES, CALD1, RAC2, MDK, DUSP1, CAV1, GAPDH, GNG11, SOSTDC1, PGD, DLC1, CKB, FRZB, LAPTM4B, FGG, DNAJA3, IFNGR1, FCMR, PCLAF, TAL1, RGS5, PIEZO2, SPARC

Down-regulated or lower (243):
ABAT, ACP5, ADA2, ADAM12, ADIRF, AGR2, ANXA2, AOC1, APBB2, APOD, APOL1, AQP9, ARHGAP44, ARHGEF40, ARL14, ARMCX2, ASCL1, ATP10B, BAALC, BLNK, BTG1, BTG3, CBFB, CCL8, CCND2,
CD38, CD40, CDC42SE1, CDH1, CDH11, CDH17, CFAP298, CHI3L1, CITED1, CLDN3, CLNS1A, COL5A2, COQ8A, COTL1, CRABP1, CREM, CRYAB, CST3, CTSE, CTSH, CTSK, CTSZ, CXCL10, CXCL11, CXCL9,
CYP26B1, DACT1, DDX21, DHRS2, DMD, EDNRB, EFHD1, ENPP1, ENTPD3, EPB41L4B, EPCAM, EPS8L3, ERAP1, ERBB3, ESRP1, FABP7, FAM107A, FAM169A, FBP1, FERMT1, FGGY, FOXG1, FXYD3, FZD5, G0S2,
GABARAPL2, GAD1, GALC, GALNT3, GINS2, GLDC, GLUL, GPA33, GPM6B, GPX2, GRAMD2B, GSTM3, GSTO1, GSTP1, GZMB, HAT1, HEPH, HEXB, HMGCS2, HNMT, HSBP1, HSD11B1, HSD17B2, HSD17B4, HSPA14,
HSPA5, IDO1, IER5, IFI30, IFITM1, IL1R1, INSM1, INSR, ITM2C, KANK1, KCNN4, KCTD14, KLF10, KLF9, KRT20, KRT7, KYNU, L1TD1, LASP1, LCK, LEFTY1, LGALS4, LHFPL2, LIMA1, LMBRD1,
LMCD1, LRP4, LRRC32, LY75, LYRM1, MAP1LC3B, MAP2K6, MAPKAPK2, MARCKSL1, MBTPS1, MCF2L, MECOM, MNAT1, MREG, MT1E, MT1F, MT1G, MT1H, MT1HL1, MT1M, MUC13, MYCL, MYO1E, NAT1, NEBL,
NES, NFATC3, NFKBIE, NOTCH1, NOTCH3, NR1H3, NUDT9, OLIG2, PAK1, PALLD, PARM1, PBX1, PCOLCE, PDGFRA, PGF, PHLPP1, PIGN, PIR, PLEK2, PLEKHB1, PLP1, PLVAP, PPFIBP2, PPIF, PPM1H,
PRDX1, PROM1, PRSS3, PSMB3, PSMB4, PSMB8, PSMB9, QPRT, RAB11FIP1, RAB9A, RASGRP1, RASIP1, RASL11B, RGS13, RGS16, SATB2, SCGB2A2, SCUBE2, SDC2, SELENBP1, SERPINA1, SERPINF1, SERPING1, SLC19A2, SLC1A1,
SLC20A1, SLC2A10, SLCO4A1, SNX10, SOD1, SORL1, SPATS2L, SPINK1, SPINT2, SPRY2, SRC, SRSF5, STC1, STK26, STK38L, STX12, SUV39H1, TAP1, TBC1D1, TENT5A, TFF1, TFF3, TGFBI, TIMP4, TMPRSS4,
TMT1A, TOX3, TPBG, TPD52, TPD52L1, TRAF3IP2, TRAPPC3, TSPAN13, TSPAN8, TXNIP, U2AF1, UBE2E1, UBL3, UTP11, VEGFA, VIL1, ZNF107, ZNF165
